Organism: Homo sapiens
Source: Harmonizome dataset Tahoe Therapeutics Tahoe 100M Perturbation Atlas
Set type: drug perturbation
Association: gene-drug perturbation associations by differential expression of gene following drug perturbation
Measurement: gene expression by RNA-seq

Increased expression (100):
- MYH9 (myosin heavy chain 9)
- VIM (vimentin)
- AKAP12 (A-kinase anchoring protein 12)
- NAP1L1 (nucleosome assembly protein 1 like 1)
- HSP90B1 (heat shock protein 90 beta family member 1)
- KCNMA1 (potassium calcium-activated channel subfamily M alpha 1)
- HDAC9 (histone deacetylase 9)
- MARCKS (myristoylated alanine rich protein kinase C substrate)
- HSP90AB1 (heat shock protein 90 alpha family class B member 1)
- HLA-E (major histocompatibility complex, class I, E)
- COL6A3 (collagen type VI alpha 3 chain)
- PPP1R15A (protein phosphatase 1 regulatory subunit 15A)
- HMGA2 (high mobility group AT-hook 2)
- PLIN2 (perilipin 2)
- ADM (adrenomedullin)
- PLOD2 (procollagen-lysine,2-oxoglutarate 5-dioxygenase 2)
- RPS12 (ribosomal protein S12)
- GLIS3 (GLIS family zinc finger 3)
- TPT1 (tumor protein, translationally-controlled 1)
- HIVEP2 (HIVEP zinc finger 2)
- NPM1 (nucleophosmin 1)
- STC1 (stanniocalcin 1)
- HLA-A (major histocompatibility complex, class I, A)
- LAMC1 (laminin subunit gamma 1)
- LDHA (lactate dehydrogenase A)
- EEF2 (eukaryotic translation elongation factor 2)
- BNIP3 (BCL2 interacting protein 3)
- IGFN1 (immunoglobulin like and fibronectin type III domain containing 1)
- SQSTM1 (sequestosome 1)
- RPS3 (ribosomal protein S3)
- MACF1 (microtubule actin crosslinking factor 1)
- PPFIBP1 (PPFIB scaffold protein 1)
- INTS6 (integrator complex subunit 6)
- ABCA1 (ATP binding cassette subfamily A member 1)
- ENO1 (enolase 1)
- VCAN (versican)
- AFF3 (ALF transcription elongation factor 3)
- HILPDA (hypoxia inducible lipid droplet associated)
- RPL37A (ribosomal protein L37a)
- ENO2 (enolase 2)
- COL5A1 (collagen type V alpha 1 chain)
- EGFR (epidermal growth factor receptor)
- P4HA1 (prolyl 4-hydroxylase subunit alpha 1)
- BTG1 (BTG anti-proliferation factor 1)
- GRIN2A (glutamate ionotropic receptor NMDA type subunit 2A)
- EIF1 (eukaryotic translation initiation factor 1)
- CANX (calnexin)
- EFNA5 (ephrin A5)
- BRD2 (bromodomain containing 2)
- FLNB (filamin B)
- B2M (beta-2-microglobulin)
- HERC4 (HECT and RLD domain containing E3 ubiquitin protein ligase 4)
- NHS (NHS actin remodeling regulator)
- EIF4A1 (eukaryotic translation initiation factor 4A1)
- IER2 (immediate early response 2)
- PALM2AKAP2 (PALM2 and AKAP2 fusion)
- TMSB10 (thymosin beta 10)
- TMSB4X (thymosin beta 4 X-linked)
- FRMPD4 (FERM and PDZ domain containing 4)
- KYNU (kynureninase)
- NAV1 (neuron navigator 1)
- GFPT2 (glutamine--fructose-6-phosphate transaminase 2)
- RPL7A (ribosomal protein L7a)
- AKAP9 (A-kinase anchoring protein 9)
- LOX (lysyl oxidase)
- ANGPTL4 (angiopoietin like 4)
- INHBA (inhibin subunit beta A)
- RPL31 (ribosomal protein L31)
- ZFP36L1 (ZFP36 like 1 zinc finger CCCH-type)
- PRELID2 (PRELI domain containing 2)
- KDM2A (lysine demethylase 2A)
- AHNAK (AHNAK nucleoprotein)
- FTL (ferritin light chain)
- TNFAIP3 (TNF alpha induced protein 3)
- EIF2S2 (eukaryotic translation initiation factor 2 subunit beta)
- CXCL8 (C-X-C motif chemokine ligand 8)
- PGK1 (phosphoglycerate kinase 1)
- GPC6 (glypican 6)
- CALR (calreticulin)
- TMEM132D (transmembrane protein 132D)
- POFUT4 (protein O-fucosyltransferase 4)
- IQCJ-SCHIP1 (IQCJ-SCHIP1 readthrough)
- HNRNPA1 (heterogeneous nuclear ribonucleoprotein A1)
- ZBTB38 (zinc finger and BTB domain containing 38)
- TBC1D22A (TBC1 domain family member 22A)
- SRRM2 (serine/arginine repetitive matrix 2)
- ASPH (aspartate beta-hydroxylase)
- HNRNPH1 (heterogeneous nuclear ribonucleoprotein H1)
- SPTBN1 (spectrin beta, non-erythrocytic 1)
- DOCK5 (dedicator of cytokinesis 5)
- CEP250 (centrosomal protein 250)
- KAT6B (lysine acetyltransferase 6B)
- ZNF608 (zinc finger protein 608)
- SIPA1L1 (signal induced proliferation associated 1 like 1)
- PAPPA (pappalysin 1)
- FMNL2 (formin like 2)
- ZCCHC7 (zinc finger CCHC-type containing 7)
- ABHD12 (abhydrolase domain containing 12, lysophospholipase)
- NUMA1 (nuclear mitotic apparatus protein 1)
- STAG2 (STAG2 cohesin complex component)

Decreased expression (100):
- FTH1 (ferritin heavy chain 1)
- NAMPT (nicotinamide phosphoribosyltransferase)
- DCBLD2 (discoidin, CUB and LCCL domain containing 2)
- FN1 (fibronectin 1)
- ITGB1 (integrin subunit beta 1)
- GAPDH (glyceraldehyde-3-phosphate dehydrogenase)
- FNDC3B (fibronectin type III domain containing 3B)
- HIF1A (hypoxia inducible factor 1 subunit alpha)
- RTN4 (reticulon 4)
- CD44 (CD44 molecule (IN blood group))
- ZNF292 (zinc finger protein 292)
- ELL2 (elongation factor for RNA polymerase II 2)
- STAT1 (signal transducer and activator of transcription 1)
- VCL (vinculin)
- POTEF (POTE ankyrin domain family member F)
- OSMR (oncostatin M receptor)
- ICAM1 (intercellular adhesion molecule 1)
- CENPF (centromere protein F)
- TAPBP (TAP binding protein)
- NAV2 (neuron navigator 2)
- TXNRD1 (thioredoxin reductase 1)
- SNX9 (sorting nexin 9)
- ARF4 (ARF GTPase 4)
- CDCP1 (CUB domain containing protein 1)
- ANXA2 (annexin A2)
- POLR2A (RNA polymerase II subunit A)
- TOP2A (DNA topoisomerase II alpha)
- MKI67 (marker of proliferation Ki-67)
- HSP90AA1 (heat shock protein 90 alpha family class A member 1)
- TPM1 (tropomyosin 1)
- RBM39 (RNA binding motif protein 39)
- EDIL3 (EGF like and discoidin domains 3)
- THBS1 (thrombospondin 1)
- CCNL1 (cyclin L1)
- CALD1 (caldesmon 1)
- MX1 (MX dynamin like GTPase 1)
- PHLDB2 (pleckstrin homology like domain family B member 2)
- TSC22D2 (TSC22 domain family member 2)
- ACTG1 (actin gamma 1)
- TPM4 (tropomyosin 4)
- MARCHF6 (membrane associated ring-CH-type finger 6)
- ARPC2 (actin related protein 2/3 complex subunit 2)
- SPARC (secreted protein acidic and cysteine rich)
- ACSL4 (acyl-CoA synthetase long chain family member 4)
- RUNX1 (RUNX family transcription factor 1)
- NFKBIZ (NFKB inhibitor zeta)
- TIMP2 (TIMP metallopeptidase inhibitor 2)
- SBF2 (SET binding factor 2)
- KLF7 (KLF transcription factor 7)
- FOSL1 (FOS like 1, AP-1 transcription factor subunit)
- GNAS (GNAS complex locus)
- WTAP (WT1 associated protein)
- NCOA7 (nuclear receptor coactivator 7)
- UGCG (UDP-glucose ceramide glucosyltransferase)
- NT5C2 (5'-nucleotidase, cytosolic II)
- JMJD1C (jumonji domain containing 1C)
- RUNX2 (RUNX family transcription factor 2)
- FAM3C (FAM3 metabolism regulating signaling molecule C)
- NRP1 (neuropilin 1)
- PLSCR1 (phospholipid scramblase 1)
- RHOBTB3 (Rho related BTB domain containing 3)
- SMC4 (structural maintenance of chromosomes 4)
- SYAP1 (synapse associated protein 1)
- LPP (LIM domain containing preferred translocation partner in lipoma)
- TFPI (tissue factor pathway inhibitor)
- CTSD (cathepsin D)
- TNFRSF10B (TNF receptor superfamily member 10b)
- STAT3 (signal transducer and activator of transcription 3)
- YBX1 (Y-box binding protein 1)
- TM9SF3 (transmembrane 9 superfamily member 3)
- RRBP1 (ribosome binding protein 1)
- TRAF3IP2 (TRAF3 interacting protein 2)
- LCORL (ligand dependent nuclear receptor corepressor like)
- DEK (DEK proto-oncogene)
- SPAG9 (sperm associated antigen 9)
- USP3 (ubiquitin specific peptidase 3)
- TENT5A (terminal nucleotidyltransferase 5A)
- COL1A1 (collagen type I alpha 1 chain)
- HMGA1 (high mobility group AT-hook 1)
- IL1RAPL1 (interleukin 1 receptor accessory protein like 1)
- TNNC1 (troponin C1, slow skeletal and cardiac type)
- ZBTB20 (zinc finger and BTB domain containing 20)
- ZNFX1 (zinc finger NFX1-type containing 1)
- SRGN (serglycin)
- SDK1 (sidekick cell adhesion molecule 1)
- NDRG1 (N-myc downstream regulated 1)
- EGR1 (early growth response 1)
- BHLHE40 (basic helix-loop-helix family member e40)
- LAMP2 (lysosome associated membrane protein 2)
- TRIP12 (thyroid hormone receptor interactor 12)
- HIPK3 (homeodomain interacting protein kinase 3)
- PPP2CA (protein phosphatase 2 catalytic subunit alpha)
- PLPP4 (phospholipid phosphatase 4)
- ANKRD28 (ankyrin repeat domain 28)
- USP12 (ubiquitin specific peptidase 12)
- ZFAND6 (zinc finger AN1-type containing 6)
- MAP3K2 (mitogen-activated protein kinase kinase kinase 2)
- ATP2A2 (ATPase sarcoplasmic/endoplasmic reticulum Ca2+ transporting 2)
- TMEM123 (transmembrane protein 123)
- EXT1 (exostosin glycosyltransferase 1)

Set: Darinaparsin_SNU-423
Darinaparsin perturbation in SNU-423 cell line (Tahoe Therapeutics)
